# Daunorubicin-3.25 mg/kg in Saline-Rat-Bone marrow-0.25d

Organism: Rattus norvegicus
Source: Enrichr library DrugMatrix
Set type: genes differentially expressed in rat or human cells and tissues after a compound
Resource: https://ntp.niehs.nih.gov/drugmatrix/

Up-regulated or higher (305):
Abcf1, Abi1, Abtb1, Acta1, Acyp1, Alox15, Ankrd10, Ankrd13c, Anp32e, Anxa1, Ap1s2, Arhgap11a, Arhgap45, Arhgdib, Arl5c, Arl8b, Arpc1b, Atad1, Atosb, Atp2b1, Atp5f1c, Atp5mc1, Atp5mf, Atp6ap2, Atp6v1a,
Bcas2, Bnip3l, Bpgm, Brox, Bsdc1, Bst1, C17h6orf62-ps1, C1h11orf58, C3, C5ar1, Ca2, Calm2, Canx, Capn7, Ccdc47, Ccl6, Ccng1, Ccnl1, Cd36, Cd37, Cd44, Cd48, Cd53, Cd63, Cd74,
Cdc25b, Cdc50a, Cdip1, Cdkn2c, Cdr2, Ceacam1, Cenpt, Cept1, Cert1, Ckm, Clk3, Cltc, Cmpk2, Cnot8, Cnp, Cnppd1, Commd8, Copb2, Coxfa4l3, Cpne3, Creg1, Cs, Ddx54, Ddx6, Dek,
Dennd5a, Dhrs11, Diaph1, Dnajc9, Dnmt1, Dock8, Dstn, Dusp7, Dync1i2, Eef1e1, Eif5, Eif5b-ps1, Emb, Ets1, Fbxl5, Fbxo7, Fbxw5, Fcnb, Fech, Fem1b, Fen1, Fgf9, Gadd45a, Gclc, Gclm,
Gdi2, Glcci1, Glod5, Glul, Gmfg, Gpbp1, Gripap1, Grk2, H2ax, Hck, Hectd1, Hemgn, Hipk1, Hmbs, Hmga2, Hmgb2, Hmgn1, Hnrnpa1, Hnrnpf, Hnrnpk, Hnrnpm, Hopx, Hp, Hp1bp3, Hspa5,
Ifit1, Il2rg, Irak1, Irf7, Isca1, Itgb2, Jmjd1c, Kdelr2, Pnp, Krt15, Lamp1, Lcn2, Lcp1, Ldha, Ldhal1, Lgals3, Lig4, LOC120102456, LOC498277, LOC685548, Lsm12, Lypla2, Lyz2, Macroh2a1, Mdh2,
Memo1, Mgst1, Mki67, Mkrn1, Mmp14, Mob1a, Mpp1, Mrfap1, Msl1, Msl2, Mthfd2, Myh9, Myl11, Ncapd2, Ndel1, Ndufv2, Nedd4l, Nek9, Nfe2, Nkg7, Nnt, Nop53, Notch2, Nudt4, Oas1k,
Ogt, Ostf1, P4hb, Papolb, Pcbp1, Pdia3, Pgam1, Pgk1, Pilrb2l2, Pip4k2a, Plbd1, Plcl2, Pnrc1, Polr2g, Ppm1a, Ppp1cb, Ppp2ca, Ppp2r1b, Prg2, Prim1, Prkdc, Prpf39, Prr13, Psma4, Psme2,
Ptprc, Rab27a, Rab6a, Rab8b, Ranbp9, Rb1, Rbm25, Rbm39, Rbm8a, RBMXRT, Rec114, Rere, Resf1, RGD1564906, Rhog, Rnasel, Rnaset2, Rnf10, Rnf130, Rpia, Rpl10, Rpl10a, Rpp14, Rps11, Rps15,
Rps19, Rps6, Rpsa, Rraga, Rsad2, RT1-DMb, Sdcbp, Sdf4, Sec11a, Sec23b, Selenow, Serp1, Sesn1, Skap2, Slc16a1, Slc40a1, Slc4a1, Sltm, Snrnp27, Snrpel1, Snw1, Son, Spcs3, Sptbn1, Srgn,
Srsf11, Srsf5, Ssr2, Ssr3, Stk10, Stk38, Stmn1, Stradb, Sub1, Swi5, Tacc3, Tagln2, Tardbp, Tbce, Tcp11l2, Tfrc, Thada, Tln1, Tmcc2, Tmed2, Tmed7, Tmed9, Tmem14c, Tnni2, Top1,
Tprg1l, Trak2, Trim5, Trir, Tsc22d4, Tspan8, Tuba1b, Txn1, Txnip, Uba2, Ube2b, Ugp2, Uhrf2, Uqcrc2, Urod, Use1, Uso1, Usp14, Usp32, Vdac3, Vim, Wbp2, Wipf1, Xpo7, Ybx3,
Yipf5, Zc3h15-ps3, Zfp36l1, Zfp36l2, Zfx

Down-regulated or lower (295):
Abcb10, Abcb6, Acp5, Actl6a, Adam15, Adora1, Adora3, Adra1b, Adra2b, Akr1a1, Alad, Alas2, Alpk3, Anapc11, Anapc15, Ap2m1, Apoa1, ARD1, Arid2, Arl4a, Arpc1a, Asxl1, Atg101, Atp1a3, Atp6v0b,
Atp6v1c1, Baat, Bach1, Banf1, Baz1b, Bcap31, Bloc1s2, Brd2, Brd7, Bsg, Btf3, Capn15, Cavin2, Cbln2, Cbx5, Cc2d1b, Ccr5, Cdc45, Chst10, Ciao2a, Cib1, Cisd1, Cndp1, Cnn2, Col10a1,
Col1a1, Col6a3, Cops4, Cops9, Copz1, Cotl1, Ctdsp1, Cxcl12, Cxhxorf38, Cyp1b1, Daam1, Dapk1, Dazap1, Dctpp1, Ddx27, Deaf1, Dennd4b, Dhrs1, Dohh, Dusp2, Dut, Echdc2, Eef1b2, Eif3g, Emc6,
Erp29, Exoc3l4, F5, Faap24, Fam111a, Fam120a, Fancd2, Farsb, Fbl, Fcf1, Fcgrt, Fcna, Fermt3, Fgl2, Gar1, Gars1, Gata1, Ggh, Ghdc, Git2, Glmp, Gnb1, Gpc1, Gpx3, Grn,
Gss, Gsta2, Gstp1, Gtpbp2, Guk1, H1f0, Hal, Hbs1l, Hcfc1r1, Hdac1, Hk1, Hmgn3, Hspa8, Ibsp, Id3, Igfbp5, Inhbe, Isca2, Isyna1, Itm2c, Jchain, Katnbl1, Kcna2, Kcnn4, Khk,
Kmt2b, Lage3, Lamtor1, Lat, Lgals3bp, LOC366772, Lrba, Luc7l2, Mag, Maml3, Manbal, Manf, Map2k5, Mbd3, Mcpt1, Mgat3, Mif, Minpp1, Mmp2, Mrpl28, Mrps12, Mrps25, Mrps5, Msrb1, Mta2,
Nap1l1, Ncln, Ndufb11, Ndufb8, Nedd4, Nedd8, Nlgn2, Nptxr, Nrbp1, Nsun2, Or7a38e, Orm1, Otud3, Pabir1, Padi3, Papss1, Pcmtd2, Pcolce, Pcsk7, Pcyt1a, Pfdn1, Phb2, Pik3cd, Pip5k1c, Pkd2,
Pklr, Plac8, Pld2, Pmvk, Pnrc2, Pola2, Polr2c, Polr2i, Pop7, Popdc2, Ppm1f, Ppp1ca, Ppp1cc, Ppp4r3a, Prc1, Prdx2, Prelid1, Prf1, Prph, Prpsap2, Psmb10, Psmb3, Psmc4, Psmd13, Psmd3,
Psmd9, Psme1, Psme4, Ptp4a3, Ptpa, Pts, Puf60, Pycard, Rai14, Ran, Rapsn, Rasa3, Rexo2, Rfc3, RGD1563521, Rgr, Rhoc, Rmnd5a, Rnps1, Rpl12, Rpl21, Rpl32, Rpl39, Rpl6, Rps10,
Rps17, Rps20, Rps3a, Rps8, Rrp7a, S100a4, S100a9, Samm50, Sars1, Scn4a, Sdf2l1, Sdhb, Selenop, Septin5, Serpina3m, Serpini2, Sert1, Setd1a, Sf3b2, Slc14a1, Slc6a18, Slc7a7, Slc7a9, Slk, Slpi,
Smad5, Smco4, Sms, Snx5, Sparc, Spc24, Spp1, Src, Srd5a3, Stmp1, Stx1b, Sumo3, Syk, Tbca, Tfdp1, Tgfbr1, Thpol1, Tle5, Tmem176a, Tmem256, Tmem41a, Tmem50a, Tmpo, Tnc, Tnf,
Tnfsf12, Tomm22, Tpsb2, Tpt1, Trnt1, Tyrobp, Ube2f, Ubqln4, Ucp2, Unc119, Usf2, Usp5, Vdac2, Vps25, Wdr83os, Wscd1, Ypel3, Ywhag, Zfand6, Zranb3
